Crotamiton-750 mg/kg in Corn Oil-Rat-Liver-1d
Rattus norvegicus, Enrichr library DrugMatrix

Set type: genes differentially expressed in rat or human cells and tissues after a compound
Resource: https://ntp.niehs.nih.gov/drugmatrix/

Up-regulated or higher (300):
UGT1A6, Acsm2, Srm, Hspe1, Acaa2, Gnpnat1, Tmem14c, Fbl, Rab11a, Hspa5, Cycs, LOC120102456, Ugp2, Emc10, Sod2, Gpat4, Mif, Zwint, Gclc, Orm1, Adsl, Phb2, Osgin1, Rpl23, Timm10,
Psmb4, Rps6, Psma4, Gch1, Rpl12, Urod, Fam162a, Lig1, Rrm1, Chchd6, Mcrip2, Gpx2, Ldhal1, Cldn3, Slc48a1, Cyp2c6, Tbce, Dctpp1, Rab5if, Tfam, Mrpl28, Mrpl17, C18h18orf32, Nomo1, Txndc12,
Esd, Cdk1, Tagln2, Rad23b, Cdkn2c, Chordc1, Ran, Yars1, Rfc3, Sult1e1, Rps11, Ube2b, Erlin1, Gstp1, Lamtor2, Fkbp1a, Tmed2, Serbp1, Rps17, Pgk1, Fen1, Ugt2b7, Rps5, Eif2s2, C1qbp,
Rps8, Eif3g, Dnajc9, L3mbtl2, Tcf19, Mrpl53, Sert1, Gstm1, Gsta3, Rpl35a, Pdcd6ip, Kntc1, Rpl32, Timm21, Ugdh, Ptgr1, Tuba1b, Ybx3, Acat1, Tcp1, Cidea, Srsf11, Slc40a1, Zc3h15-ps3, Immt, Bola1,
Auh, Gins1, Cfl1, H2ax, Mrps35, Haao, Tsen34, Xpo1, Atp5f1c, Gbe1, Slc22a18, Nipsnap3a, Selenoh, Tubb4b, Mrfap1, Tmem41a, Tfrc, Akr1b15, Fth1, Hmgn1, Comt, Tmpo, Ninj1, RGD1563521, Hnrnpm,
Atp5mc1, Mrps30, Rpl10a, Eif2s1, Timm8a1, Gsr, Slc3a2, Tmem97, Taldo1, Bcap31, Ephx1, Usp5, Calm2, Npm1, Ppif, Rpl6, Hprt1, Vdac3, Snx3, Snrpb, Rack1, Ubl3, Exosc5, Ahcy, Stard7,
Timm13, Mgmt, Hmgn3, Plpp2, Mrto4, Acaa1b, Tmed9, Nudc, Adss2, Nsun2, Ncln, Gamt, Glod5, Calm3, Akr7a3, Pgrmc1, Alas1, Lgals8, Memo1, Slc22a1, Cyp3a23-3a1, Rps10, Hikeshi, Bkgd, Rexo2,
Tmem205, Hspb8, Cdv3l1, Acy1, Rps15, Hypk, Cd63, Selenbp1, Ipo4, Mrps33, Abcc2, Sdhd, Pabir1, Timm23, Srxn1, Pgam1, Cavin3, Cenpt, Cct2, Pecr, Rpl13a, Chchd3, Marchf6, Usp14, Ppa1,
Ftcd, Serpina10, Stbd1, Rpsa, Tacr1, Adi1, Exosc4, Prps1, Selenof, Pnpla2, Rps7-ps20, Pcbp1, Akt1, Rps3a, Wdr18, Vmp1, Psmd2, Dusp3, Mrps23, RGD1561181, Apoo, Dnaja2, Pop5, S100a16, Cyb5a,
Psat1, Retreg1, Lsm5, Uba2, Reep6, Rbis, Sccpdh, Hspa13, Tsku, Tmt1a, Snw1, Gstt3, G3bp2, Gars1, Tubb5, Atp5mc2, Anp32e, Ptcd3, Nme2, Psmb7, Hspa8, Rbbp7, Stmn1, Abcc3, Abcb6,
LOC685548, Ppie, Ugt2b15, Itpa, Cacybp, Emc3, Ywhah, Hmgcr, Afg3l2, Haus4, Pitrm1, Ccna2, Btf3, Ttn, Prdx1, Cbs, Eif5, Enpp2, Mrps7, Psma5, Sec23b, Canx, Dcakd, Pacc1, Paics,
Rnf10, Ybx1, Sephs2, Atp5f1d, Vdac2, Creg1, Selenow, Kifc1, Mki67, Ces1c, Ddc, Nqo1, Txn1, Spc24, Eef2, Grpel1, Mgst1, Gclm, Kcna2, Gsta2, Cks2, Herpud1, Rps20, RGD1564906

Down-regulated or lower (300):
Cth, Akr1d1, Mgat3, Sdhb, Mtch2, Spp2, Prodh1, RT1-Da, Snrnp25, Idi1, Mtarc1, Cyp51, Insig2, LOC302085, Hsd17b6, Tat, Cyp4f6, Vps51, Ldha, Ndufb8, Cd302, Fasn, Acsl1, G6pc1, Mgat4b,
Dio1, SULT1C1, Avpr1a, Prph, Cfi, Hadh, Hacl1, Nt5e, Pts, Sparc, Dmgdh, Crot, Rpl39, Atp5pb, HSD3B, Asgr2, Atp5mc3, Puf60, C4bpa, Gjb1, Rai14, Dpyd, Dgat2, Luc7l2, Bckdhb,
Nfe2l2, Reln, Uox, Acadl, Plg, Dapk1, Slc16a1, Pitpnb, Adtrp, Furin, Hrg, Atp5f1a, Map2k5, Msrb1, Rnls, Depp1, Otc, Rab38, Zfp36l1, Eci3, Vamp4, Itih3, Ppp1r3c, Akr1a1, Col18a1,
Abi1, Itih4, Fetub, Psmb3, Glul, Nlgn2, Ebp, Hmgcs1, Pmvk, Rcl1, Baat, Cpn1, Dnase1l3, Cdc42, Serpina3m, Gnb1, Hmga2, Gldc, Ndufs7, Srsf5, Apoa1, Mtarc2, Ang, Abca8a, Eef1b2,
Slpi, Shmt2, Acss2, Pah, Alad, Ehhadh, Agxt2, Aldh3a2, Bach1, Scp2, Lrp1, RGD1565157, Rpl10, Abat, Acly, Lamp2, Prodh2, Acadm, Acp2, Amacr, Txnip, Pccb, As3mt, C4bpb, Pkdcc,
Pon1, Anpep, Nrep, Pbld1, Retsat, F10, Iah1, Slco1a1, Slc6a13, Etfb, Apoc1, Igfbp3, Mpc1, Azgp1, Atp5po, Stac3, Slco2b1, Tst, Cp, Plau, Slc37a4, Ghdc, Cyp3a18, Cyp2c22, Serf2,
Slc10a1, Urah, Hao2, Rdh7, Klkb1, Fmo1, Cmbl, Ubl4a, Psmc1, Unc5a, Proc, Mvd, Oaf, Pxmp2, Pttg1ip, Kynu, RGD1565889, Acox1, Acta2, Cyp2a2, Serping1, Asic3, Fgb, Pdia5, Nme3,
Rpl18, Slc38a3, Apoa2, Cyp2c11, Sigmar1, Serpina3c, Cyp1a2, Tram1, Plpp3, Apoa5, Serpina11, Psmg1, Cpb2, H1f0, Mvk, Fbp1, Upb1, Sult1a1, Apcs, Mrps5, Fabp1, Slc22a7, Gc, Tln2, Sdc2,
Serpini2, Gckr, Acadvl, Fads1, Hp, Wbp1l, Hadhb, Tpt1, Srd5a1, Rdh11, Hal, Banf1, Cdo1, Dhrs1, Tsc22d1, Gk, Fcna, Ostf1, Decr1, Khk, Msmo1, Cd74, Copz1, Adamts1, Ephx2,
Cyp2e1, C1s, Nlrp6, Suclg1, Htra1, Ctsc, Mcee, Fabp7, C1qb, Pck1, Alcam, Lcat, Mat1a, Nr1h3, C1qa, Ndufb5, Isca2, Plaat3, Vkorc1, Serpina3n, Nit2, Icam1, Slc27a2, St3gal6, LOC120101643,
Cela1, Clpx, Myd88, Ca3, Slc19a2, Sult2a1, Pklr, Tmem256, Vtn, Gnmt, Hand1, Cxcl12, Fads2, Lipc, Sc5d, Smpd1, Apoe, Rnase4, Pnrc1, Selenop, Cops9, Stt3b, Alb, Tm4sf4, Rbp1,
Sod1, Ubqln1, Npc2, Nr1h4, Rida, Abcb11, Tmem176a, Cyp7a1, Ndufb11, Pigr, Nptxr, Cideb, Katnbl1, Echs1, Abcc6, Cox7b, C3, Serpind1, Prdx4, Pemt, Nsdhl, Rarres2, Pgap6, Crem, Nrbp2
